Organism: Homo sapiens
Source: Harmonizome dataset Carcinogenome Chemical Perturbation Carcinogenicity Signatures
Set type: small molecule perturbation
Association: gene-small molecule perturbation associations by differential expression of gene following small molecule perturbation
Measurement: gene expression by L1000 assay

Increased expression (32):
RPL39L, MNAT1, EPHA3, LCN2, CLPX, E2F2, HERC6, MOK, CEBPZ, CXCL2, ADRB2, ATP11B, NUDT9, FZD7, NFATC4, CIAO3, MAPKAPK5, NOSIP, SNAP25, GPER1, ANO1, PIH1D1, PIP4K2B, PPIC, ELOVL6,
TBP, PSMB8, ZDHHC6, PLSCR1, VGLL4, ABCC5, FUT1

Decreased expression (25):
NT5DC2, ITFG1, PCNA, CCNB1, ZMIZ1, EGF, VAT1, ADI1, FBXL12, CASP7, CHMP4B, LOC124907782, NGRN, MAP7, IARS2, CLTB, TUBB6, PKIG, IGF2BP2, SLC35F2, TES, CCDC86, SNX11, DDIT4, FOS

Set: CRCGN012_HEPG2_24H:L02
l-ascorbic acid 20.0 um perturbation at 24 h in HEPG2 (Carcinogenome)
